Organism: Homo sapiens
Source: Harmonizome dataset LINCS L1000 CMAP Signatures of Differentially Expressed Genes for Small Molecules
Set type: small molecule perturbation
Association: gene-small molecule associations by differential expression of gene following small molecule perturbation
Measurement: gene expression by L1000 assay

Increased expression (169):
LEFTY1 MLF1 MUC5B FOXO4 GEM TMEM45A FAM117A SMCHD1 TGFA DRC9 GADD45A TRBC1 MAFB SERPINF1 JMJD6 ABHD3 JUNB CDKN1A CRABP1 EPHX1 NUPR1 RNMT RYBP VNN1 IFITM1
NEU1 ZFP36 H2BC8 HLA-DQA1 GLUL PEG3 KLHL24 COL3A1 TUFT1 GATA2 ALDH1A2 BTG1 FAXDC2 BPIFA1 GLRX IGKV1-5 KLF10 KCTD5 PLBD1 DUSP1 ME1 GABARAPL1 NR4A2 LEF1 DNAJB9
GAGE3 HMGCS1 GADD45B MYLIP FOS GCH1 MAGEA6 PPP1R15A SRSF7 ISL1 ASCL1 IGHM MSX1 DPT SERINC5 SULT1A1 FAM13B RGS2 SQLE DHCR7 XCL1 YPEL5 LDLR ATP1B1 PROM1
HGF CD55 RAB11FIP1 HMOX1 KLF2 NR4A3 FOSB RELB CLEC3B FAM53C HES1 ATF3 EGR3 POLG2 FABP1 CDKN2AIP PCP4 HSPA6 S100A7 HERPUD1 ALDOC SLC2A3 PARM1 CDKN1C EZR
PLAGL1 RIOK3 RNASET2 1060P11.3 TRAF4 SAT1 HAL BBLN FGL2 BTG2 IGL ID3 KMO KLHL21 NUP58 CLDN3 MEF2C CCR7 DNAJB1 DNAJB4 SPTLC2 ARC IL17RB PMAIP1 BCHE
CXCL13 TMEM268 INSIG1 SNHG32 IER5 TNFSF10 DDIT3 PRKAR2B TFF3 ZNF165 TXNL4B ACKR3 HSPB8 HBB XK MAGEA3 NR4A1 BRD2 DUSP2 ID2 S100P HSPH1 LPIN2 EEF1A2 IFRD1
JUND MAOA DUSP3 KLF4 ZNF331 SLC12A2 MXI1 PTPN2 EGR1 MAGEA12 IGHD GPRASP1 BLNK DLX2 SERPING1 NPL MAP1LC3B RGS16 CTH

Decreased expression (69):
- TGFBR2 (transforming growth factor beta receptor 2)
- CA12 (carbonic anhydrase 12)
- TOP2A (DNA topoisomerase II alpha)
- GINS1 (GINS complex subunit 1)
- ANXA3 (annexin A3)
- CD59 (CD59 molecule (CD59 blood group))
- EFEMP1 (EGF-like fibulin extracellular matrix protein 1)
- PDE4B (phosphodiesterase 4B)
- HSPG2 (heparan sulfate proteoglycan 2)
- LTBP2 (latent transforming growth factor beta binding protein 2)
- THBS1 (thrombospondin 1)
- MRPS16 (mitochondrial ribosomal protein S16)
- DKK3 (dickkopf Wnt signaling pathway inhibitor 3)
- ABCE1 (ATP binding cassette subfamily E member 1)
- B3GNT1
- DOCK4 (dedicator of cytokinesis 4)
- CDC20 (cell division cycle 20)
- NNMT (nicotinamide N-methyltransferase)
- PTGS1 (prostaglandin-endoperoxide synthase 1)
- CSE1L (chromosome segregation 1 like)
- MALL (mal, T cell differentiation protein like)
- TUBG1 (tubulin gamma 1)
- LAPTM4B (lysosomal protein transmembrane 4 beta)
- TNS3 (tensin 3)
- PXDN (peroxidasin)
- PLK1 (polo like kinase 1)
- MRPL15 (mitochondrial ribosomal protein L15)
- POSTN (periostin)
- COASY (Coenzyme A synthase)
- DKK1 (dickkopf Wnt signaling pathway inhibitor 1)
- CENPF (centromere protein F)
- HOPX (HOP homeobox)
- ARHGDIB (Rho GDP dissociation inhibitor beta)
- PRSS23 (serine protease 23)
- AHNAK2 (AHNAK nucleoprotein 2)
- KIF20A (kinesin family member 20A)
- SMAD3 (SMAD family member 3)
- SPARC (secreted protein acidic and cysteine rich)
- FEN1 (flap structure-specific endonuclease 1)
- PON2 (paraoxonase 2)
- PDGFC (platelet derived growth factor C)
- ARHGAP29 (Rho GTPase activating protein 29)
- PRKDC (protein kinase, DNA-activated, catalytic subunit)
- TM4SF1 (transmembrane 4 L six family member 1)
- GAS1 (growth arrest specific 1)
- EREG (epiregulin)
- AURKA (aurora kinase A)
- KANK1 (KN motif and ankyrin repeat domains 1)
- CHI3L1 (chitinase 3 like 1)
- LAMB1 (laminin subunit beta 1)
- DLGAP5 (DLG associated protein 5)
- CEBPZ (CCAAT enhancer binding protein zeta)
- AREG (amphiregulin)
- PTX3 (pentraxin 3)
- CCNF (cyclin F)
- IMP3 (IMP U3 small nucleolar ribonucleoprotein 3)
- NFIB (nuclear factor I B)
- CENPA (centromere protein A)
- TP53I3 (tumor protein p53 inducible protein 3)
- ITGA6 (integrin subunit alpha 6)
- RRS1 (regulator of ribosome synthesis 1)
- SERPINB6 (serpin family B member 6)
- GRWD1 (glutamate rich WD repeat containing 1)
- SPOCK1 (SPARC (osteonectin), cwcv and kazal like domains proteoglycan 1)
- FLNB (filamin B)
- TGM2 (transglutaminase 2)
- SERPINE2 (serpin family E member 2)
- SUV39H1 (SUV39H1 histone lysine methyltransferase)
- KLHL9 (kelch like family member 9)

Gene list: BRD-K88378636_withaferin-a_HME1_24_h_1.11_um
